Gene list: SBI-0640756_COLO 205
Species: Homo sapiens
Database: Harmonizome dataset Tahoe Therapeutics Tahoe 100M Perturbation Atlas
Description: SBI-0640756 perturbation in COLO 205 cell line (Tahoe Therapeutics)
Set type: drug perturbation
Association: gene-drug perturbation associations by differential expression of gene following drug perturbation
Measurement: gene expression by RNA-seq

Increased expression (100):
EGR1 B2M CYP3A5 INTS6 AREG SP100 LCN2 LMO7 NFAT5 IFI6 MT2A FTL PKM SPTBN1 IFI27 FTH1 HLA-B ACTG1 HSP90AA1 ERBIN RPS3 HLA-A TMC5 AKAP13 C6orf132
HKDC1 LOC102724023 ATF4 RPS6 DNAJC15 PTMA EIF1 EXT1 TMSB10 EFNB2 TJP1 IGFBP3 SRRM2 PPP1R15A ZSWIM6 EIF2S2 RAB7A RPS12 RPL37A SOX9 ZFP36L1 CPEB4 RPL35A MCTP1 IER2
ERRFI1 ZNFX1 ENO2 ENO1 S100P EREG HSP90AB1 YWHAB CLDN4 NSUN6 CALR BRD2 SLC7A1 RPL5 RPL23 KYNU PHLDA1 CXCL8 POTEF RPS27 SEPTIN9 MYH14 ANKRD12 ITGA2 RPS14
DST SH3PXD2A SLC38A2 RPLP2 RNF213 CDC42BPB ANKRD11 LGALS3BP APLP2 HOMER1 TFF3 RPL26 IFITM3 DCBLD2 LAMA4 PRRC2C LEMD1 RPLP1 PRSS3 SLC2A1 DNAJA1 JUP SMAD3 ZC3H12A LIMA1

Decreased expression (100):
BTBD9, HSPA5, TPT1, CHST11, CANX, EGLN3, IGF1R, PHF3, PAN3, SPATA13, LYZ, UBR2, SCD, SAMD12, GMDS, P4HA1, PDIA3, ANKRD10, PRELID2, PRKCA, FNDC3A, NPSR1, RALGAPA2, RHOBTB3, SEC31A,
AHI1, ARHGAP26, NCKAP5, SNTB1, ARFGEF2, RAB1A, ZMYM2, TXNIP, TM9SF2, MSI2, MGAT5, MAP7, ZBTB20, TRIO, ATP11A, RAB11FIP1, GRK3, LCORL, N4BP2L2, MBNL2, TRIM2, AP3B1, BICRAL, COPB2, TM9SF3,
RNF149, CMPK1, ERO1A, ATXN1, AHNAK, UBC, NR6A1, HELZ, GCLC, FNIP1, DENND4C, TBL1XR1, NPEPPS, PPP1CB, EZR, MAP3K5, TAOK3, APP, PTEN, GFPT1, MARCHF6, LPP, ASH1L, SREBF2, RICTOR,
RABGAP1, UBL3, EPS8, PARP14, ABHD2, ADD3, HSP90B1, SEC24D, ATP2C2, CEP350, BIRC6, IQGAP1, TMEM62, BRWD3, HMGCS1, STARD4, RAD51B, TM4SF1, AFF1, AGAP1, CALU, NCOA7, HBS1L, WDR45B, VOPP1
